RS-17053
Homo sapiens, Enrichr library LINCS L1000 Chem Pert Consensus Sigs

Set type: genes differentially expressed after treatment with a drug or compound
Resource: https://maayanlab.cloud/sigcom-lincs/#/Download

Up-regulated or higher (244):
AACS, ABHD4, ACAT2, ACBD3, ACP5, ACSL3, AGR2, AGTR1, AHCYL1, ALDOC, AMDHD2, ANKRD10, APOD, AQP3, ARHGEF2, ARHGEF7, ARL8B, ARMCX1, ATF3, ATF4, AZGP1, BASP1, BAZ2B, BHLHE40, BHLHE41,
BTG1, C2CD5, CCL20, CCNG2, CD55, CDC42EP3, CDK17, CDK19, CDK5RAP3, CDKN1A, CDKN1B, CEACAM6, CEBPB, CFB, CHRDL1, CLDN3, CLGN, COL14A1, COL16A1, CST1, CTSK, CUTA, CXCL2, CYP1B1, CYP51A1,
DCLK1, DCN, DDIT3, DDIT4, DHCR24, DHCR7, DNAJB9, DOCK9, DPP4, DRAM1, DUSP4, DUSP5, DUSP6, E2F2, EBP, EDEM1, EFNA1, EHF, ELOVL6, EPHB3, ERG28, FABP4, FADS1, FADS2, FASN,
FBN2, FDFT1, FDPS, FEM1B, FOXN3, FOXO3, FOXO4, FTH1, G6PD, GAS1, GAS6, GDF15, GEM, GLRX, GNPDA1, GOLPH3L, GPNMB, GREM1, GRN, GTF2IRD1, HBP1, HERPUD1, HEXB, HMG20B, HMGCR,
HMGCS1, HMOX1, HS3ST2, HSD17B7, HSPA13, HSPA6, IDH1, IDI1, IER3, IFI16, IFITM1, IGBP1, IGFBP4, IL6, INHBA, INSIG1, IRS2, ISG20, ITPR3, JUND, KBTBD2, KLHL24, KRT15, LDLR, LPIN1,
LSS, LXN, MAFB, MAGED2, MAOA, MGLL, MKNK2, MLPH, MSMO1, MTMR11, MVD, MXI1, MYC, MYH11, MYO1D, NAV2, NBPF10, NEU1, NFIL3, NOP53, NOTCH2NLA, NPC1, NPC2, NSDHL, NT5E,
NTRK2, NUPR1, ORAI3, OSBPL10, PAN2, PANK3, PCK2, PDGFRL, PDLIM4, PDZK1IP1, PDZRN3, PHF1, PHGDH, PIK3IP1, PIP, PLAT, PLPP3, PNRC1, PRSS8, PSAP, PTX3, PYGB, QPCT, QPRT, RAP1GAP,
RAP2A, RDH11, RNASE1, RNMT, RRAGC, RRAGD, S100A14, S100A6, SAT1, SC5D, SCD, SCNN1A, SCUBE2, SDCBP, SERINC5, SFRP1, SFRP4, SGCE, SGK1, SLC12A2, SLC16A6, SLC19A2, SLC2A10, SLC2A6, SLC39A8,
SLC3A2, SLC7A1, SLC7A11, SLC7A8, SOBP, SOX9, SPRED2, SPRY1, SPRY2, SQLE, SQSTM1, SREBF2, SRPX, SSR4, ST6GAL1, TBX3, TFF1, TFF3, TFPI, TGFBR3, TGIF1, TIMM9, TM4SF1, TMEM97, TMT1A,
TNFRSF10B, TNIP1, TPCN1, TPP1, TRIB3, TSC22D1, TSC22D3, TSKU, TSPAN8, TXNIP, VAT1, VEGFA, VGLL4, WBP2, WDR45, WIPI1, XBP1, YBX3, ZFP36L1

Down-regulated or lower (243):
ABCD3, ADA, ADAM19, AK1, AKR1B10, ALDH5A1, ALG8, ANAPC15, ANXA10, APLP1, ARPC5L, ATP5PF, BDNF, BIRC5, BOP1, C1QBP, CA2, CADM1, CAV2, CCDC86, CCN1, CCNA2, CCNE1, CCT2, CD69,
CDC20, CDC25A, CDC42, CDK1, CDK2AP1, CENPX, CHMP4A, CHORDC1, CITED2, CKB, CLEC11A, CLNS1A, CLP1, CLTB, COL3A1, COL5A1, COMMD8, COPS4, COTL1, COX16, CPOX, CSE1L, CSRP2, CTPS1, CXCL10,
CXCL9, CYP26B1, DCK, DDX21, DHFR, DKK1, DLC1, DLD, DLGAP5, DNAJC9, DNM1L, DONSON, DSCC1, DTL, E2F8, EAF2, EED, EFHD1, EIF5A, EIF5B, ELANE, ELAVL1, ELP1, ENPP2, EREG,
EXOSC2, FANCI, FEN1, FGFR3, FKBP3, FYB1, GBP1, GINS1, GINS2, GLMN, GTF2A2, GYS1, HACD2, HBD, HIGD1A, HLA-DQA1, HLTF, HNRNPM, IARS2, ID1, ID3, IDH3A, IGLL1, IL18, INA,
INPP5F, ISCA1, ITM2A, JPT1, KIF20A, KPNA2, KRT13, LMNB1, MAD2L1, MCM10, MCM3, MCM4, MCM5, MCM6, MIS18A, MPO, MRPL16, MRPL20, MRPL35, MRPL39, MRPS10, MRPS12, MRPS28, MRPS7, MRTO4,
MXRA7, MYBL1, MYBL2, MYCBP, NAA40, NAE1, NCAPD3, NELL2, NFS1, NID1, NLRP2, NME1, NOP16, NOP56, NR2F6, NUDT1, NUP107, OIP5, P2RY14, P3H2, PCLAF, PCNA, PDSS1, PFN2, PGAM1,
PI3, PLAC8, PLS3, PMPCA, PNO1, POLE2, POLE3, POLR2L, POP4, POP5, PPID, PPIF, PPP2R1B, PRPF4, PRPS1, PSG5, PSMD1, PSMD5, PTGER3, PWP2, PXMP2, RAD51, RAD54B, RANBP1, RBP1,
RCAN1, RCN2, RFC5, RGS2, RIDA, RIMS3, RNASE2, RPIA, RPP40, RRM1, RRM2, RRS1, S100A7, S100A8, S100A9, SAE1, SDHAF3, SERPINB9, SERPING1, SFPQ, SHCBP1, SKP2, SLC2A4RG, SLC2A5, SLC7A6,
SMC2, SMYD2, SNRNP25, SNRPD1, SNRPE, SPA17, SPINK2, SRM, SST, STAP1, TCTA, TFRC, TGFB2, TIGAR, TIMM8B, TK1, TMEM14A, TMEM223, TMPO, TOR1A, TOR1B, TPX2, TRIAP1, TRIP13, TSEN2,
TSPAN7, TUBB2A, TUBB4B, TXNDC9, TYMS, UBE2G2, UBE2N, UGT2B17, UNG, UPK1B, VAMP8, VRK1, VRK2, XK, YWHAB, YWHAH, ZNF512B, ZWINT
